Organism: Homo sapiens
Source: CM4AI KOLF21J CRISPRi Gene Perturbation Atlas, Harmonizome

Up-regulated genes (255):
ABCA6 ABCB4 ACE2 ACP2 ACTL10 ACTN3 ACTR3C ADM5 AKNAD1 ALDH3B2 ALOX12 AMER3 ANKRD30B ANKS4B AOX1 APOD AQP7 ARGFX ARL5C ASCL2 AZGP1 B3GNT8 BLVRA BPHL BTK
BTNL8 C11orf91 C15orf62 C17orf113 C5orf58 CACNA1S CACNA2D3 CACNB4 CAPN14 CAPN15 CARD16 CBLN2 CCDC174 CCDC198 CD160 CD5 CD80 CDCP2 CEACAM5 CHRM1 CIMIP6 CKMT2 CLDN2 CLEC16A CLEC9A
CPLX4 CSF3R CSTL1 CTSV CYP4F22 DACT2 DBF4B DCST1 DCT DDX59 DEFA5 DEFB109B DMRTB1 DMRTC1 DNAAF6 DNM3 DPP7 DRGX DTHD1 DUSP3 ECM1 EFCAB6 EHF ELL3 EXOC1L
FAM171B FAM228A FAM3D FAM90A11 FCN3 FETUB FIMP1 FKBP6 FLRT1 FLRT3 FNDC1 FOSL1 FPR1 FRMD8 GALR2 GATA3 GET4 GNG8 GOLGA6A GPD1 GPHRB GRM6 GUCY2D H2BK1 HCAR1
HDLBP HEATR5A HES2 HSF4 HSPB7 HTR1E IDH1 IFT20 IGFBP5 IL37 ITGAM ITGB7 KBTBD4 KCNJ9 KCNK16 KCNMB4 KLHL36 KRT13 KSR1 LAMB3 LAMB4 LAMP3 LANCL2 LCN2 LGALS2
LGALS4 LMNTD2 LOC124901449 LPXN LRRC3 LRRC71 LRRN4 LTBP4 LY6H MAB21L2 MEGF11 MFAP5 MFSD1 MICAL2 MMP10 MNAT1 MPG MR1 MRPS9 MYADML2 MYLK2 NARS2 NEUROD2 NKPD1 NLRP6
NNMT NOBOX NPB NR1H4 NT5DC4 NUTM2G NXNL2 NYAP2 OAZ3 OLIG3 OR10G3 OR2J1 OR3A1 OR51A7 OSGIN1 OXER1 OXT PALM PAPOLB PCDHA11 PGA5 PLAU PLEKHA5 POM121L2 POU4F1
PPP1R3B PRPF8 PRR35 PRSS33 PTK6 PTPN20 PTPN22 PTPRC PVRIG PWWP3A RAD54B RASA4B RASAL1 RBMS2 RFPL1 RFPL3 RIC8B ROPN1L RTL5 SCN10A SELPLG SERPINB10 SIRAL1 SLC25A10 SLC30A2
SLC36A2 SLC38A9 SLC9A3 SLCO1B3 SLCO1C1 SMIM43 SMIM5 SMYD1 SORL1 SPATA20 SPINK9 SPINT4 SPPL2B STK31 SUPT16H SUPT20H TACR2 TBC1D3L TCEA3 TCN1 TDRD6 TECTB TEX29 TEX46 TFAP2D
TIGD3 TMEM131L TMEM223 TMEM238L TMEM38A TMEM52B TMPRSS3 TNFSF10 TNR TPSD1 TPTE TSGA10 TSPAN1 TSPYL6 TXNDC16 UBE4B UBP1 UCP1 USP45 VN1R2 VNN1 VTN WDR1 WDR18 XCL2
ZAR1 ZBTB20 ZFAT ZNF534 ZNF804A

Silenced gene: CRTAP
